Set: CPC020 VCAP 24H-amoxicillin crystalline-10.0
Species: Homo sapiens
Database: Enrichr library LINCS L1000 Chem Pert
Set type: genes differentially expressed after treatment with a drug or compound
Resource: https://clue.io/

Up-regulated or higher (15):
- RPAIN (RPA interacting protein)
- HAVCR1 (hepatitis A virus cellular receptor 1)
- ITGA5 (integrin subunit alpha 5)
- OTOF (otoferlin)
- CEP104 (centrosomal protein 104)
- WASHC3 (WASH complex subunit 3)
- ITGA2B (integrin subunit alpha 2b)
- INF2 (inverted formin 2)
- MBNL1 (muscleblind like splicing regulator 1)
- OR2W1 (olfactory receptor family 2 subfamily W member 1)
- RBKS (ribokinase)
- TBC1D1 (TBC1 domain family member 1)
- DTNA (dystrobrevin alpha)
- MLNR (motilin receptor)
- MSX1 (msh homeobox 1)

Down-regulated or lower (8):
ACTC1, APBB2, BNIP3L, CCDC33, CCDC40, KPLCE, MNAT1, RAB11B
